Organism: Homo sapiens
Source: Harmonizome dataset Tahoe Therapeutics Tahoe 100M Perturbation Atlas
Set type: drug perturbation
Association: gene-drug perturbation associations by differential expression of gene following drug perturbation
Measurement: gene expression by RNA-seq

Increased expression (100):
- DCBLD2 (discoidin, CUB and LCCL domain containing 2)
- PABPC1 (poly(A) binding protein cytoplasmic 1)
- NCEH1 (neutral cholesterol ester hydrolase 1)
- SMURF2 (SMAD specific E3 ubiquitin protein ligase 2)
- SDK1 (sidekick cell adhesion molecule 1)
- MAML2 (mastermind like transcriptional coactivator 2)
- ABTB2 (ankyrin repeat and BTB domain containing 2)
- ANKHD1 (ankyrin repeat and KH domain containing 1)
- HSPA8 (heat shock protein family A (Hsp70) member 8)
- NFAT5 (nuclear factor of activated T cells 5)
- GOLGB1 (golgin B1)
- IMMP2L (inner mitochondrial membrane peptidase subunit 2)
- GOLGA4 (golgin A4)
- ARIH1 (ariadne RBR E3 ubiquitin protein ligase 1)
- MYO1E (myosin IE)
- HSP90AB1 (heat shock protein 90 alpha family class B member 1)
- SLC12A2 (solute carrier family 12 member 2)
- IFRD1 (interferon related developmental regulator 1)
- HIVEP2 (HIVEP zinc finger 2)
- BCL2L1 (BCL2 like 1)
- SAMD4A (sterile alpha motif domain containing 4A)
- DOCK4 (dedicator of cytokinesis 4)
- RALY (RALY heterogeneous nuclear ribonucleoprotein)
- PTPRN2 (protein tyrosine phosphatase receptor type N2)
- YAP1 (Yes1 associated transcriptional regulator)
- APLP2 (amyloid beta precursor like protein 2)
- ADAM19 (ADAM metallopeptidase domain 19)
- CEMIP (cell migration inducing hyaluronidase 1)
- MGAT5 (alpha-1,6-mannosylglycoprotein 6-beta-N-acetylglucosaminyltransferase)
- FNDC3B (fibronectin type III domain containing 3B)
- SMAD3 (SMAD family member 3)
- ASAP1 (ArfGAP with SH3 domain, ankyrin repeat and PH domain 1)
- CEMIP2 (cell migration inducing hyaluronidase 2)
- ARHGAP26 (Rho GTPase activating protein 26)
- AKAP13 (A-kinase anchoring protein 13)
- SNX9 (sorting nexin 9)
- STT3B (STT3 oligosaccharyltransferase complex catalytic subunit B)
- OSBPL8 (oxysterol binding protein like 8)
- DSPP (dentin sialophosphoprotein)
- RAB7A (RAB7A, member RAS oncogene family)
- SPTLC2 (serine palmitoyltransferase long chain base subunit 2)
- RPS2 (ribosomal protein S2)
- TBC1D8 (TBC1 domain family member 8)
- ZSWIM6 (zinc finger SWIM-type containing 6)
- EIF1 (eukaryotic translation initiation factor 1)
- DYRK1A (dual specificity tyrosine phosphorylation regulated kinase 1A)
- SERPINE2 (serpin family E member 2)
- VCL (vinculin)
- EEF2 (eukaryotic translation elongation factor 2)
- CDK13 (cyclin dependent kinase 13)
- GPHN (gephyrin)
- FAM107B (family with sequence similarity 107 member B)
- TMF1 (TATA element modulatory factor 1)
- EEPD1 (endonuclease/exonuclease/phosphatase family domain containing 1)
- CTNNA1 (catenin alpha 1)
- MKLN1 (muskelin 1)
- NRP1 (neuropilin 1)
- RCOR1 (REST corepressor 1)
- TJP1 (tight junction protein 1)
- PCBP2 (poly(rC) binding protein 2)
- SLTM (SAFB like transcription modulator)
- PMEPA1 (prostate transmembrane protein, androgen induced 1)
- HSPA9 (heat shock protein family A (Hsp70) member 9)
- FAT1 (FAT atypical cadherin 1)
- UBR5 (ubiquitin protein ligase E3 component n-recognin 5)
- UBC (ubiquitin C)
- HSP90AA1 (heat shock protein 90 alpha family class A member 1)
- ARHGAP32 (Rho GTPase activating protein 32)
- EIF4G2 (eukaryotic translation initiation factor 4 gamma 2)
- PDLIM5 (PDZ and LIM domain 5)
- PPARD (peroxisome proliferator activated receptor delta)
- TPT1 (tumor protein, translationally-controlled 1)
- IGF2BP2 (insulin like growth factor 2 mRNA binding protein 2)
- FOSB (FosB proto-oncogene, AP-1 transcription factor subunit)
- PPP6R3 (protein phosphatase 6 regulatory subunit 3)
- HSP90B1 (heat shock protein 90 beta family member 1)
- RBM39 (RNA binding motif protein 39)
- HNRNPA1 (heterogeneous nuclear ribonucleoprotein A1)
- CSNK1A1 (casein kinase 1 alpha 1)
- EHBP1 (EH domain binding protein 1)
- DNAJC5 (DnaJ heat shock protein family (Hsp40) member C5)
- HUWE1 (HECT, UBA and WWE domain containing E3 ubiquitin protein ligase 1)
- SND1 (staphylococcal nuclease and tudor domain containing 1)
- KCNH8 (potassium voltage-gated channel subfamily H member 8)
- NPM1 (nucleophosmin 1)
- ROCK2 (Rho associated coiled-coil containing protein kinase 2)
- RPLP0 (ribosomal protein lateral stalk subunit P0)
- NKD1 (NKD inhibitor of Wnt signaling pathway 1)
- LRPPRC (leucine rich pentatricopeptide repeat containing)
- ERBIN (erbb2 interacting protein)
- KRT18 (keratin 18)
- KMT2C (lysine methyltransferase 2C)
- NIPBL (NIPBL cohesin loading factor)
- EIF3H (eukaryotic translation initiation factor 3 subunit H)
- AGAP1 (ArfGAP with GTPase domain, ankyrin repeat and PH domain 1)
- SPTAN1 (spectrin alpha, non-erythrocytic 1)
- HNRNPU (heterogeneous nuclear ribonucleoprotein U)
- JMJD1C (jumonji domain containing 1C)
- EXT1 (exostosin glycosyltransferase 1)
- ITGA6 (integrin subunit alpha 6)

Decreased expression (100):
- GPRC5A (G protein-coupled receptor class C group 5 member A)
- PTMA (prothymosin alpha)
- STAT1 (signal transducer and activator of transcription 1)
- PARP14 (poly(ADP-ribose) polymerase family member 14)
- TMSB10 (thymosin beta 10)
- ZNFX1 (zinc finger NFX1-type containing 1)
- FTL (ferritin light chain)
- ACTN4 (actinin alpha 4)
- PRELID2 (PRELI domain containing 2)
- GARS1 (glycyl-tRNA synthetase 1)
- RIGI (RNA sensor RIG-I)
- MX2 (MX dynamin like GTPase 2)
- IFIH1 (interferon induced with helicase C domain 1)
- B2M (beta-2-microglobulin)
- RNF213 (ring finger protein 213)
- EIF2AK2 (eukaryotic translation initiation factor 2 alpha kinase 2)
- PLAUR (plasminogen activator, urokinase receptor)
- IFITM1 (interferon induced transmembrane protein 1)
- IFI6 (interferon alpha inducible protein 6)
- RTN4 (reticulon 4)
- IER3 (immediate early response 3)
- ZNRF3 (zinc and ring finger 3)
- RPL35A (ribosomal protein L35a)
- CST3 (cystatin C)
- APBB2 (amyloid beta precursor protein binding family B member 2)
- RNF149 (ring finger protein 149)
- CD46 (CD46 molecule)
- RPS19 (ribosomal protein S19)
- TAX1BP1 (Tax1 binding protein 1)
- SP100 (SP100 nuclear body protein)
- RNF43 (ring finger protein 43)
- HELZ2 (helicase with zinc finger 2)
- RPL23 (ribosomal protein L23)
- HSPA5 (heat shock protein family A (Hsp70) member 5)
- YWHAB (tyrosine 3-monooxygenase/tryptophan 5-monooxygenase activation protein beta)
- IFIT3 (interferon induced protein with tetratricopeptide repeats 3)
- MX1 (MX dynamin like GTPase 1)
- MAL2 (mal, T cell differentiation protein 2)
- KRT8 (keratin 8)
- ADAM17 (ADAM metallopeptidase domain 17)
- CLDN4 (claudin 4)
- ALCAM (activated leukocyte cell adhesion molecule)
- ITGB4 (integrin subunit beta 4)
- NCOA7 (nuclear receptor coactivator 7)
- RRAS2 (RAS related 2)
- SNRK (SNF related kinase)
- IFI27 (interferon alpha inducible protein 27)
- S100A10 (S100 calcium binding protein A10)
- WSB1 (WD repeat and SOCS box containing 1)
- PMP22 (peripheral myelin protein 22)
- NAMPT (nicotinamide phosphoribosyltransferase)
- ADAR (adenosine deaminase RNA specific)
- OAS3 (2'-5'-oligoadenylate synthetase 3)
- PGK1 (phosphoglycerate kinase 1)
- LUC7L2 (LUC7 like 2, pre-mRNA splicing factor)
- HNRNPH1 (heterogeneous nuclear ribonucleoprotein H1)
- NAALADL2 (N-acetylated alpha-linked acidic dipeptidase like 2)
- MDM2 (MDM2 proto-oncogene)
- TMEM123 (transmembrane protein 123)
- DDX60L (DExD/H-box 60 like)
- IRF2BP2 (interferon regulatory factor 2 binding protein 2)
- C6orf132 (chromosome 6 open reading frame 132)
- SPATS2L (spermatogenesis associated serine rich 2 like)
- ANKRD28 (ankyrin repeat domain 28)
- HOXB3 (homeobox B3)
- HLA-B (major histocompatibility complex, class I, B)
- ARL6IP1 (ARL6 interacting reticulophagy regulator 1)
- SLC20A1 (solute carrier family 20 member 1)
- IRF1 (interferon regulatory factor 1)
- OAS1 (2'-5'-oligoadenylate synthetase 1)
- RRBP1 (ribosome binding protein 1)
- DCUN1D3 (defective in cullin neddylation 1 domain containing 3)
- ELF3 (E74 like ETS transcription factor 3)
- WDR45B (WD repeat domain 45B)
- GPSM2 (G protein signaling modulator 2)
- TRIM56 (tripartite motif containing 56)
- UGCG (UDP-glucose ceramide glucosyltransferase)
- SAMD9 (sterile alpha motif domain containing 9)
- ARPC2 (actin related protein 2/3 complex subunit 2)
- PNPT1 (polyribonucleotide nucleotidyltransferase 1)
- VIM (vimentin)
- THOC2 (THO complex subunit 2)
- ID1 (inhibitor of DNA binding 1)
- HNRNPD (heterogeneous nuclear ribonucleoprotein D)
- OGFR (opioid growth factor receptor)
- VAPA (VAMP associated protein A)
- UQCRB (ubiquinol-cytochrome c reductase binding protein)
- LRRC40 (leucine rich repeat containing 40)
- RTF2 (replication termination factor 2)
- ARPC1A (actin related protein 2/3 complex subunit 1A)
- RBM25 (RNA binding motif protein 25)
- GORASP2 (golgi reassembly stacking protein 2)
- ZRANB2 (zinc finger RANBP2-type containing 2)
- APOL6 (apolipoprotein L6)
- PHF21A (PHD finger protein 21A)
- LAMB3 (laminin subunit beta 3)
- PLEKHB2 (pleckstrin homology domain containing B2)
- TPM4 (tropomyosin 4)
- KLK10 (kallikrein related peptidase 10)
- NLRC5 (NLR family CARD domain containing 5)

Gene set: AZD-8055_SW1417
AZD-8055 perturbation in SW1417 cell line (Tahoe Therapeutics)
